Organism: Mus musculus
Source: Enrichr library RNAseq Automatic GEO Signatures Mouse
Set type: genes differentially expressed between conditions of a GEO RNA-seq study

Up-regulated or higher (250):
Cdh2, Dnajc19, Notch3, Pex19, Kcnj2, Lclat1, Egr1, Gps1, Ca14, Ulk2, Rbfox1, Btbd1, Tmem47, Slc25a28, Klhl38, Dsg2, Fbxl17, Sorcs2, P3h4, Amz2, Nr4a1, Kansl1l, Hnrnph3, Dcaf6, Cacna1s,
Hhatl, Dlc1, Rrad, Decr1, Plxnb1, Pfdn5, Ccn1, Sh3glb2, Nr3c2, Tcim, Clcnkb, Mfap1b, Plec, Atg9b, Pttg1, Khdrbs3, Acaa2, Hsd17b8, Ppa2, Gjc1, Ric8b, Ddx1, Syf2, Tmem65, Bcl7a,
Oplah, Peli2, Zfp787, Retsat, Gabpa, Rdm1, Ywhae, Klhl7, Slc25a20, Pdcd7, Txnrd3, Dhrs4, Ikzf5, Reep5, Prkag1, Xxylt1, Asb15, Mef2a, Arl2, Gpat3, Pygb, Mtfr1, Lrrc3, Ech1, Ctnna1,
Maob, Hdac5, Slc35d1, Hadha, Chadl, Nadk2, P2ry1, Dpm1, Nenf, Kat2b, Slc49a4, Pitpnm2, Tmem109, Jmy, Tcea3, Cenpf, D5Ertd579e, Nqo1, Pcdhb12, Ift70b, Nampt, Spryd7, Trip10, Pfas, Art5,
Amy1, Trim35, D2hgdh, Irf2bpl, Tprg1l, Camk2g, Kdm1a, Cebpzos, Zdhhc4, Fktn, Fam174b, Mtus1, Txnip, Meox2, Tmx4, Robo4, RP23-389K5.5, Aarsd1, Dpyd, Scn4b, Rnf8, Gm13340, Eif1ax, Erc1, Fig4,
Pcnt, Rhob, Acot2, Prepl, Fam169a, Zbtb10, Atmin, Aktip, Lonrf1, Ptgr3, Ubald1, Vps8, Apbb2, Strit1, Ebf4, Cdc73, Heatr3, Mzt1, Morf4l1, Ddx59, Smco1, Nub1, Cacng6, Limch1, Gab1,
Cct7, Ube2e3, Hadh, Lmo7, Gm6055, Otud1, H2az2, Anp32e, Mxi1, Ppp6r3, Rprd1a, Cox17, Calcoco1, Emc1, Efnb3, Fbp2, Cadm4, Klhdc1, Colec11, Ptp4a3, Lgals4, Metap1, Yaf2, Ppp1r3f, Gtpbp1,
Bbs2, Kiz, Mlf1, Ybx2, Fam193a, Slc27a1, Col22a1, Kpna1, Dusp1, Dcaf12l1, Icmt, Vezf1, Nudcd3, Eef2, Abca12, Nfic, Hsdl2, Cradd, Thap12, Adgrl2, Dnajb4, Dusp28, Fam217b, Adra1b, Rmnd5a,
BC067074, Gpt, Agtr1a, Gfra4, Amtn, Ptpn3, Zfp512, Lbh, Pcdhb18, Dhx29, Nbas, Slc29a1, Crispld2, Mettl9, Mecp2, Antxr2, Hadhb, Saraf, Smim19, Frat2, Cdk2ap1, Acadm, Pcmt1, Impa2, Slc25a16,
Fdft1, Thap11, Srrm1, Il15, Rnf150, Itga7, Akap7, Nup133, Isoc1, Cacna1g, Yjefn3, Pcdhga1, Mllt6, Asrgl1, Arl3, Grcc10, Pde11a, Klhl22, Ghr, Ppp3cb, Trappc12, Marchf6, Cxcl1, Eepd1, Dgke

Down-regulated or lower (250):
Acap1, Ada, Adam33, Adgre1, AI413582, AI607873, Akna, Aoah, Apobec3, Apod, Apoe, Arhgap19, Arhgap30, Arhgap4, Arhgap45, Arhgdib, Arhgef37, B3galnt1, Batf, BC017643, Bin1, Bin2, Bmal1, Btk, Bub1b,
C1qb, C1qc, C4b, Calhm6, Capg, Card11, Casp1, Ccl19, Ccl6, Ccl8, Cd180, Cd2, Cd209b, Cd300ld3, Cd37, Cd38, Cd48, Cd5, Cd52, Cd53, Cd5l, Cd68, Cd84, Cd86, Cdh3,
Ces2g, Cfb, Cfp, Clec4n, Cnr2, Coro1a, Cotl1, Crip1, Crlf3, Csf1r, Csk, Ctsl, Ctss, Ctsz, Cxcl13, Dclre1c, Dennd2d, Dera, Dnase1l3, Dock2, Dpm2, Dpy19l3, Dtx4, Eps8, Epsti1,
Evi2a, F13a1, Fam180a, Fcgr2b, Fcho1, Fcna, Fermt3, Folr2, Gimap1, Gimap3, Gimap5, GM20390, Gmfg, Gng2, Gpnmb, Gpr174, Grap2, Gvin3, Gvin4, Hacd4, Hcls1, Hpgds, Hpse, Hvcn1, Ifi209,
Ifi30, Ighm, Ikbke, Ikzf1, Ikzf3, Il21r, Inpp5d, Ints2, Irf5, Itga4, Itgal, Itgb2, Itgb7, Kcnc3, Kcnk5, Kif11, Kif21b, Laptm5, Lax1, Lpxn, Lrp8, Lsp1, Ltb, Ly6e, Ly86,
Ly9, Man2b1, Manf, Marchf1, Marco, Mcoln2, Mctp2, Mms22l, Mrc1, Ms4a4a, Ms4a6c, Ms4a6d, Ms4a7, Msr1, Mthfd2, Mx1, Myo1g, Myo5a, Ncf1, Nckap1l, Nfkbie, Nme1, Npl, Cnp, Nxpe3,
Nxpe5, P2rx4, P2rx7, P2ry12, P2ry13, Pdia3, Pf4, Pgbd5, Phf11a, Phf11b, Pik3cd, Pirb, Pla2g7, Plcxd2, Plek, Podnl1, Pold4, Polm, Pou2f2, Ppfibp1, Prkcb, Psat1, Psmb10, Ptafr, Ptk2b,
Ptpn18, Ptpn22, Ptpn6, Ptprc, Ptprcap, Ptprj, Pum3, Rac2, Rap2b, Rasa3, Rasal3, Rassf2, Renbp, Rgs10, Rgs14, Rinl, Rnasel, Rubcnl, Sash3, Scly, Scpep1, Sdf2l1, Selenop, Sla, Septin1,
Sgpl1, Sh3bp1, Sh3bp2, Shisa5, Siglec1, Slc23a3, Slc41a2, Slc7a7, Slc7a8, Slc8b1, Slfn8, Snn, Snx20, Snx30, Snx8, Sp110, Sp140, Sp140l2, Stard5, Susd1, Syk, Sytl1, Tasl, Tbxas1, Tlr2,
Tlr7, Tlr8, Tmem51, Tnfaip8l2, Tnfsf13, Traf1, Traf3ip3, Trem2, Trpv2, Tspan32, Ubash3b, Ucp2, Uhrf1, Unc93b1, Usp35, Vav1, Vcpkmt, Vsig4, Wdr31, Wdr91, Wfdc17, Yeats4, Zap70, Zc3h12d, Zfp831

Set: Life Rapamycin Reverses Age-Related GSE48043 1
Study: GSE48043
